LJP006 MCF10A 3H-A443654-3.33
Homo sapiens, Enrichr library LINCS L1000 Chem Pert

Set type: genes differentially expressed after treatment with a drug or compound
Resource: https://clue.io/

Up-regulated or higher (43):
- TNNT1 (troponin T1, slow skeletal type)
- ME1 (malic enzyme 1)
- GLUL (glutamate-ammonia ligase)
- CRIP2 (cysteine rich protein 2)
- VAT1 (vesicle amine transport 1)
- CYFIP1 (cytoplasmic FMR1 interacting protein 1)
- KMO (kynurenine 3-monooxygenase)
- JUP (junction plakoglobin)
- LTBP3 (latent transforming growth factor beta binding protein 3)
- IDH2 (isocitrate dehydrogenase (NADP(+)) 2)
- FKBP14 (FKBP prolyl isomerase 14)
- SDC2 (syndecan 2)
- TCF4 (transcription factor 4)
- CAV1 (caveolin 1)
- MDFIC (MyoD family inhibitor domain containing)
- SORD (sorbitol dehydrogenase)
- SLC5A6 (solute carrier family 5 member 6)
- ACTC1 (actin alpha cardiac muscle 1)
- PCLAF (PCNA clamp associated factor)
- SATB1 (SATB homeobox 1)
- HADHA (hydroxyacyl-CoA dehydrogenase trifunctional multienzyme complex subunit alpha)
- TPGS2 (tubulin polyglutamylase complex subunit 2)
- RAB11FIP1 (RAB11 family interacting protein 1)
- BAG6 (BAG cochaperone 6)
- GPX3 (glutathione peroxidase 3)
- PRAME (PRAME nuclear receptor transcriptional regulator)
- MYCBP2 (MYC binding protein 2)
- EMP3 (epithelial membrane protein 3 (MAM blood group))
- GJA1 (gap junction protein alpha 1)
- BEX1 (brain expressed X-linked 1)
- SERPINA3 (serpin family A member 3)
- PRKCB (protein kinase C beta)
- EIF5A (eukaryotic translation initiation factor 5A)
- H1-2 (H1.2 linker histone, cluster member)
- TFPI (tissue factor pathway inhibitor)
- RSRP1 (arginine and serine rich protein 1)
- HACD1 (3-hydroxyacyl-CoA dehydratase 1)
- BLVRB (biliverdin reductase B)
- GADD45B (growth arrest and DNA damage inducible beta)
- NPDC1 (neural proliferation, differentiation and control 1)
- EEF1A2 (eukaryotic translation elongation factor 1 alpha 2)
- SMYD3 (SET and MYND domain containing 3)
- PFKL (phosphofructokinase, liver type)

Down-regulated or lower (110):
ALDH1A3, ALOX15B, ARHGEF2, AURKA, AUTS2, BCL7B, BHLHE40, BTG1, CALM1, CCL4, CCL5, CCNE1, CCNF, CDC25A, CDC25B, CDCA4, CDKN1A, CDKN2AIP, CEACAM5, CEBPB, CEBPD, CLEC2B, COA1, CXCL1, CXCL14,
DBF4, DDIT4, DNAJB1, DUSP4, DUSP5, DUSP6, DYRK2, EGR2, EIF5, ELF3, EPHA2, FAS, FBXL14, FHL2, FOSL1, G0S2, GDF15, GEM, GNE, GOSR1, HES1, HOXA10, HOXA5, HSPA6, IER2,
IER3, IER5, IGF1R, IGL, IL1B, ISG20L2, JADE1, JADE2, JCHAIN, KLF4, KLF5, KRT14, KRT23, LCN2, MAP7, MAT2A, MCL1, MID1IP1, MMP12, MYC, NET1, NFIL3, NPAT, NR4A2, NRIP1,
NTRK2, NUP98, PAIP1, PHLDA1, PHLDA2, PLK2, PRPF4, PTGER4, PTP4A1, RGS2, RNF19B, RPP38, RRS1, RUNX3, SERPINE1, SESN1, SGK1, SLC20A1, SLC6A14, SNAI2, SOX9, SPRY2, SUZ12, TGIF1, THAP12,
TOB1, TP53BP2, TSKU, TUBA4A, TXNRD1, UAP1, USP1, WEE1, XBP1, ZNF232
